Gene list: PLAGL1
Species: Homo sapiens
Database: Harmonizome dataset LINCS L1000 CMAP CRISPR Knockout Consensus Signatures
Description: pleiomorphic adenoma gene-like 1. This gene encodes a C2H2 zinc finger protein with transactivation and DNA-binding activities. It has been shown to have anti-proliferative properties, and thus thought to function as a tumor suppressor. In addition, overexpression of this gene during fetal development is believed to underlie the rare disorder, transient neonatal diabetes mellitus (TNDM). This gene is imprinted, with preferential expression of the paternal allele in many tissues, however, biallelic expression has been noted in peripheral blood leucocytes. A recent study reports that tissue-specific imprinting results from variable utilization of monoallelic and biallelic promoters. Many transcript variants differing in the 5' UTR and encoding two different isoforms, have been found for this gene. [provided by RefSeq, Oct 2010] (NCBI Entrez Gene Database, 5325)
Link: https://ncbi.nlm.nih.gov/gene/5325
Set type: gene perturbation
Association: gene-gene associations by differential expression of gene A following perturbation of gene B
Measurement: gene expression by L1000 assay

Increased expression (249):
GNAS, TMSB15A, ADIRF, ADI1, ID1, CYP4B1, MAGEA3, PDE2A, AQP3, DHCR24, KRT18, PRDX2, NDNF, FGG, ARNT2, NRGN, SC5D, FRY, CP, FBP1, LSM5, S100A4, S100A2, CEACAM6, DNAJA3,
ARG2, DEFB1, ADGRF5, RPA3, SORL1, ARHGAP29, ACAT2, RPS6KA2, GPC3, ANPEP, LMO3, PIP, ST6GAL1, TMT1A, EDNRA, NUSAP1, C7, SLPI, COBLL1, TFPI2, NFIB, TSPYL5, ACP3, DOCK4, TOX3,
GULP1, GIMAP6, PPARG, SCGB1A1, NETO2, ALDH1A2, RAPGEF5, NELL1, SFTPC, GSTM3, F5, NR2F2, GSTA1, EIF4G1, SLC19A2, GATA2, NMU, SFTPD, CSAD, NPY1R, CKS1B, ADARB1, NHS, NPTX2, ABCC4,
THBD, C5AR1, CXADR, C4BPA, NR2F1, SLC37A4, IRAK3, GTF2I, MICAL2, TACSTD2, PDGFC, ZCCHC14, SPTSSA, BTG3, PAK1, FASN, DPYD, CNIH4, ANXA3, TGM2, MRTFB, HGF, EMP2, LAPTM4B, IL6ST,
POMZP3, MS4A3, FGF13, ZBTB16, CDH13, FKBP5, PRC1, MRPL49, PPP3CA, FCGR2A, SCNN1A, FOLR1, CD40, CD93, AOC3, CPB1, ABCG1, LDOC1, DYNLT1, PHF20, FGFR2, EML4, ANOS1, SCUBE2, TBL1X,
SDC2, MMP2, POLR2D, TBC1D30, RBL2, KIF20A, NXN, CDK5R1, SLC25A46, DHRS2, SLCO3A1, LAMA5, SLIT2, FKBP4, STXBP2, EGFL6, PDE10A, ACSL1, UGT2B28, CYFIP2, BCL6, NELL2, DEPDC1, REEP5, GMCL1,
TNS1, APOB, TIMP1, INPP5A, LEPROTL1, TLR4, ALCAM, RAI2, MPC1, PLK1, CPE, PRKD3, MARCHF1, MN1, TAF9B, ARHGAP6, SOX11, STEAP1, APOH, TENT4A, TMEM204, MECP2, GRB14, RAB4A, SLBP,
NKX3-1, AUTS2, TRAPPC4, WASF1, GUCY1A1, ADCY1, TRMT112, CRIP2, NTAN1, CDC42EP3, CFD, GABRE, SOCS5, B3GALNT1, JADE1, ATAD2, COL4A5, C2CD2, RPN2, NGRN, TOMM34, FDPS, COX7C, CD302, ATP5MG,
DCP2, TBC1D9, WT1, CDC42, NDRG3, PBK, CBX1, TGFBR3, FASTKD3, ACADL, SPINT2, MSMB, HCRT, HMGN3, THSD7A, DHCR7, NAIP, BCAP31, MSLN, EGLN3, NDUFB6, HOXB2, RNF4, CPB2, MPZL2,
PSME1, NPTX1, CCL14, CLGN, PER3, CX3CL1, ZNF467, ID2, DCBLD2, FCN3, IMPA2, RBPJ, COX7B, MAF, TWSG1, NAAA, NDUFAB1, SSR2, ZNF512B, G6PD, GANAB, COL4A3, CCL21, TFAP2C

Decreased expression (249):
NFKBIE, TUBB2A, OPHN1, CRYAB, SERPINA3, PRUNE2, SCD5, PROM1, ATF3, TFF3, CXCL5, FABP7, KLK10, IKBKE, TUBB2B, PNMA2, LCN2, MEN1, AOC1, MYB, SPRY2, POU2AF1, MYBPC1, FGF1, SATB2,
SLC5A6, PMP2, NRCAM, ZMAT3, ECM1, BAMBI, CDH17, PPP1R15A, SPINK2, CLCA1, S100A7, CRABP1, KLK6, MUC2, BHLHE41, LGALS9, TNFAIP3, RPS4Y1, S100B, ADA, PDZK1IP1, ZIC1, CCN2, FCGBP, MAP2K2,
MZB1, IFI27, ACTA1, DHDDS, SPINK4, TTN, DRC9, GSTP1, SLC7A1, TCTN2, RCAN1, IER5, TFF1, PADI2, CXCL8, CKM, SFRP4, PAQR6, GYPC, LCK, CA12, UCHL1, S100A8, TMEM176A, GPX2,
RUNX1, NRIP3, PLTP, HSPA2, CD58, TNNC2, GSAP, KLF6, ADM, DPEP1, FNDC3B, RUBCNL, SLN, CYBA, INSM1, TNFRSF17, BEX1, SERPINE2, LGALS4, ETHE1, MME, AKR1B10, LY6D, TICAM1, TMEM176B,
SLC7A11, SRPX2, KANK1, TUBB3, EAF2, IFIH1, MMP12, REG1A, OLFML2A, CREB3L1, KRT81, C1S, MYL2, AKAP8L, PLP1, NPEPL1, KIAA0753, LYN, COG2, EPS8L3, CNTN1, ARFIP2, PCSK1, RELB, YBX3,
LEFTY1, PSAP, IFI6, GALNT7, NT5E, EPHB2, CLTB, MARCKSL1, ZMYM2, TCAP, BMP2, MAFF, MYL1, SERPINB1, KLK13, CDH3, CLIP3, CLIP2, DUSP5, BIK, MXRA8, LGMN, ALDH5A1, ISG20, JUNB,
HERC6, SWAP70, ATP10B, CRNN, SLC4A4, HLA-B, KLF2, RHCG, ALDH3A1, SEL1L3, PTPRZ1, ATP1B2, ITGA7, EIF1AY, USP18, MYH2, MEF2C, CEACAM7, CDKN1A, DDX11, BBOX1, KLHL41, SMPX, KLK11, ABHD4,
MAP1A, PTPRE, LOXL1, CD79A, COX6A2, DNAJB2, KRT16, ATP1A2, PHLDA1, CLCA4, RRBP1, CCL20, PLEKHA4, PUF60, STEAP3, HSPB1, NR1H2, OPTN, CYP24A1, CHAC1, UBE2L6, PYCARD, CSRP3, LAT2, FXR1,
ASCL1, MUC5B, KLK12, DAPK3, AK1, FAIM2, MX2, SLC7A5, TGFA, PTHLH, CDX1, AZIN1, NOP53, CXCL12, SOX10, PIM1, LIPG, GFAP, GDPD5, BIN1, GMDS, GPM6B, IL32, IL2RG, GAS7,
DMPK, CEACAM5, PDCD4, TM9SF3, NFE2L3, GCNT3, BCL3, VGF, AKIRIN1, WEE1, HBEGF, MREG, PTCH1, FBN2, DNTT, DEFB4A, DYNC1LI2, TNNC1, DOK5, PSMB8, TTYH1, TTC38, CHI3L1, HSPB6
